# GRK6 knockdown 96h PC3

Organism: Homo sapiens
Source: Enrichr library L1000 Kinase and GPCR Perturbations
Set type: genes differentially expressed after knockdown, knockout, mutation or overexpression of the named gene
Resource: https://clue.io/

Up-regulated or higher (300):
ABCB7, ACTR1A, ADAMTS7, ADPRH, ADRA1B, AFTPH, ALDH3A2, ANK2, ANKRD28, ANKRD53, ANKS1B, AP4S1, APH1A, ARAP2, ARID4B, ARMH3, ATF6, ATP2B3, ATP8A2, ATP8B3, AUH, AVPR2, B2M, BCL11B, BCL2L10,
BFAR, BIN3, BLTP1, BRAF, C5AR2, CACNB2, CACNB4, CALCRL, CAMK2B, CATSPERB, CBFA2T2, CBLB, CDHR1, CDK19, CEBPD, CEP63, CEP72, CETN3, CKS2, CLBA1, CLDN3, CLEC1A, CNTN5, COPA, COX15,
CSNK1G1, CUX1, CYP2U1, CYP2W1, CYP4F11, DAXX, DBF4B, DBP, DCAF13, DDX46, DEGS1, DGKI, DGUOK, DIAPH2-AS1, DNAJC17, DPM1, DPP8, DSPP, DYNLRB1, EGLN1, EGR1, ELF5, ELK1, ELL, ELP3,
EN1, ERH, EXOC7, F2RL3, FAIM, FASLG, FAT1, FBXO41, FLT1, FOXD3, GALE, GATB, GDF11, GGTLC1, GMEB2, GOLGA2, GOLGB1, GOT1, GPBP1L1, GRIK1, GRIN2D, GSC2, GUCY2F, H2AC11, H4C6,
HDAC2, HDAC6, HECA, HERC6, HLA-G, HNRNPD, HOXD12, HPS1, HS3ST3B1, HSPA9, HTN3, HYDIN, ID2, IFNA2, IGH, IGSF1, IKBKB, IL12RB2, ILF3, IQCK, ITGB4, JPH3, KANK3, KEAP1, KIAA0087,
KIAA0753, KIF5B, KIT, KLF3-AS1, KLF5, KRT12, KRT15, LAP3, LATS1, LBX1, LIMS1, LOC100131825, LOC100294145, LOC220077, LOC51145, LOC646934, LOC647070, LRRTM2, MAGEB3, MAP2, MAP2K5, MARCHF3, MCPH1, MICAL3, MINDY2,
MKRN3, MKS1, MLLT10, MOGAT2, MPHOSPH6, MPI, MPST, MRFAP1L1, MSI1, MYCBP, MYH15, MYOM2, NCAPH2, NCDN, NCOA3, NCOR1, NDUFAF5, NIPBL, NKX2-1, NR1H2, NSMF, OGA, OPN1SW, OR2B2, P2RX3,
P2RY1, PADI2, PADI4, PALS2, PAPOLB, PAPOLG, PCDHGA8, PCM1, PDE3A, PDIA6, PDLIM1, PDPR, PF4V1, PFDN2, PGAP3, PHF3, PIK3CB, PKD2L2, PKP4, PLA2R1, PNMA2, PPA2, PPARD, PPFIA4, PPP1R37,
PPP2CB, PPP2R5B, PRMT2IP, PRPF31, PSG4, PSMG2, PTH, PTPRB, QTGAL, R3HCC1L, RABEP1, RANBP17, RB1, RBM25, RFC1, RGS7, RNF31, RPE65, RPL23AP32, RREB1, RUNX1T1, RXFP3, SAMD14, SCIN, SHANK1,
SLAMF8, SLC19A1, SLC24A1, SLC25A42, SLC35A1, SLC6A11, SLC6A6, SMR3B, SNAPC3, SNRNP70, SNX13, SOX14, SOX4, SPR, SPTBN1, SSX7, ST3GAL5, STAMBP, STARD5, STAU1, STK25, STXBP5L, SULT1B1, SUV39H2, SYF2,
TADA2A, TAF4B, TAF5, TAS2R9, TASOR2, TBC1D29P, TBC1D30, TBX19, TEF, THAP3, TIMP4, TLR4, TM2D3, TMEM94, TNFRSF10C, TNKS, TP53BP1, TP53TG1, TPRA1, TRAPPC6A, TRBV10-2, TRMT1L, TRMT9B, TRPV4, TRRAP,
TSHZ2, TTC23, TTLL5, TULP4, USE1, USH2A, USP22, USP7, VPS13C, VPS53, WRNIP1, WSCD2, YIPF4, YWHAQ, ZFP36, ZFP64, ZIC1, ZNF205-AS1, ZNF248, ZNF274, ZNF394, ZNF44, ZNF451, ZNF471, ZNF79

Down-regulated or lower (300):
A4GNT, AAMP, AANAT, ACAT2, ACSBG2, ADGRA2, ADPGK, AGPAT3, AKR7A2, ANXA7, AP3B1, APBB1, ARHGEF10L, ASMTL-AS1, ATP6V0B, AURKC, BPNT1, BRD7P3, BTG4, BTNL2, C2CD2L, CAB39, CABP2, CACNA1F, CALU,
CCDC15, CCNT2, CD151, CD207, CD247, CDC14A, CDC20, CDC45, CDK11A, CDK5R1, CDKN2AIP, CELA2A, CELA2B, CELA3A, CELA3B, CENPT, CHAC1, CHRNB3, CLPS, CNPPD1, CNTNAP1, COG2, COLEC10, CORO1B, COX6C,
COX8A, CRACDL, CRELD2, CRHR2, CRP, CTDP1, CTDSP2, CTRB2, CTRC, CTRL, CUZD1, CYLC1, DCT, DDX5, DERA, DHRS7, DIAPH1, DISC1, DNAJC4, DSCC1, EDA, EEF1A1, EGF, EIF4H, ELOVL6,
ENTPD2, ESS2, ESYT1, EVX1, FAM114A2, FAM153A, FBP2, FBXO21, FEZ2, FFAR3, FGF18, FGF22, FKBP6, FLJ20712, FOXE3, FRMD1, FTCD, GDAP1L1, GINS3, GINS4, GJB5, GNAS, GNB1, GNRH2, GOLT1B,
GPR15, GPR50, GRIN2B, GSG1, GUSB, H2AX, HBZ, HCN4, HDAC7, HGSNAT, HLA-DOA, HMGN2, HNRNPH1, HPSE2, HSPA8, HYOU1, ICMT, IL1RAPL2, IL21, INPPL1, ITGAE, ITGB1, KANSL2, KATNA1, KAZALD1,
KCNC2, KCNQ3, KEL, KIAA0509, KIF2C, KIR2DL1, KIR2DS2, KLHL27, KLHL28, KLHL35, KRT24, KRT36, KRT83, LAMP5, LARP4, LBR, LDHB, LOC57399, LRRC42, LY6G6D, LYRM1, MAP3K14, MAPK11, MARCHF8, MBNL1,
MIIP, MOCS1, MOSPD2, MPIG6B, MRPL9, MTR, MYCNOS, NAGA, NALF1, NCAPG2, NCR1, NKX3-2, NKX6-1, NPFFR1, NPPB, NPY5R, NUBP2, NUP85, NUP93, NVL, NXF2, OR12D2, OR1F2P, OR7A17, OR7A5,
OVOL1, P2RY4, P2RY6, PAX4, PHTF2, PIK3R2, PITPNB, PITPNM1, PLA2G2E, PLAA, PLEKHG3, PNLIPRP1, PNPLA2, POLR2D, POLR2K, POU4F2, PPIA, PPP2R3C, PPP2R5A, PRDM11, PRDM2, PRDM8, PRKCA, PRPH, PRRX2,
PRSS1, PSEN2, PTPRH, PTPRN, PTTG1, PZP, RACGAP1, RAD54L, RBMS1, RCL1, RCOR1, RECK, REM1, REN, RER1, RHCG, RINT1, RNF138, RNF186, RPL13P5, RPL17, RPL18, RPL19, RPL32, RPLP0,
RPS12, RPS13, RPS24, RPS26, RPS6, RUNX2, SAA3P, SACS, SAMHD1, SCTR, SDHB, SEMA4G, SF3A3, SH3BP1, SKP1, SLC11A1, SLC13A3, SLC25A5, SLC30A10, SLC34A1, SLC49A3, SLC4A7, SLC6A15, SLC7A4, SLC8A1,
SMAP1, SMC1A, SNRNP40, SNX19, SOX3, SPAG7, SPECC1L, SPG7, SPIN2A, SRPRA, SRR, ST8SIA2, STK16, SURF1, SYDE1, SYN3, SYNGR4, TACC1, TBX2, TBX3, TCEAL1, TCF3, TEK, TEX15, TFIP11,
TGOLN2, TMEM222, TNFAIP8, TNK2, TNP1, TPSD1, TRAM1, TREH, TREX2, TRHR, TRIM17, TRIP11, TRMT13, TRMT2A, TRPV5, TSG101, TUB, TUSC3, UPF3A, USP46, VENTX, YBX3, ZNF215, ZNF226, ZW10
